Set: GDC-0068
Species: Homo sapiens
Database: Enrichr library LINCS L1000 Chem Pert Consensus Sigs
Set type: genes differentially expressed after treatment with a drug or compound
Resource: https://maayanlab.cloud/sigcom-lincs/#/Download

Up-regulated or higher (247):
RNF144A ID4 ANXA1 SPRY2 TNS3 PLAU PDGFD MT2A FOXN3 GNG11 TFPI MT1H FN1 TSPAN5 CCNG2 SRGN CAV1 ABCA1 IGF1R TCN1 IFITM1 CD200 FRYL FAP PIM1
AIM2 DLC1 NT5E GZMA MMRN1 TBC1D2B SMAD7 LEPR GAS1 QPCT TAL1 FOXO4 TGFBR2 KIF11 AHR CAVIN2 MAP4K4 ELK3 MT1E COL10A1 CITED2 STMN1 AMIGO2 FABP4 WEE1
STOM BRCA1 GSN NID1 EAPP HOPX ARID4B TSPAN14 RUNX3 IER3 PITPNC1 APOLD1 TMSB15A DPYD TGFB1I1 JADE2 UBE2D1 MGLL HMGB2 LMCD1 LXN PBX1 MELK PHLDA1 CEP68
TNFSF10 C1RL MCM5 TM4SF1 SOX4 SGK1 IFI16 RAPGEF2 ABHD17A GALNT1 VCAN FSTL1 SLC75A1 EMP3 ELMO1 PRKCH CSF2RB EGR1 HMGA2 PAN2 IL2RG LOXL2 CSGALNACT1 LBH ASPN
IRS1 AMOTL2 LMO2 DUSP4 TSPAN4 KBTBD2 CYTH1 MYC FCGRT MACF1 CST3 PRKCA RPS4Y1 IRF2 TOP2A TIPARP FUCA1 TRIB2 EPS8 SLC38A2 DUT TLE4 MARCKS PDK4 ATP9A
SORL1 SPOCK1 MERTK FOSB NKG7 PCMTD2 CFLAR S100A8 GZMK CBX7 DUSP5 MFSD1 NETO2 LRP10 SH3BGRL EGR3 ATP10D COQ8A ITGB5 PLSCR4 MARCKSL1 BIK GPR137B PFKFB3 GPNMB
AXL MDFIC TMEM50A SERPINB6 PMEPA1 RIN2 LYST WDFY3 POLD4 COL4A1 TPSB2 ST6GAL1 ARID5B GIMAP6 CDCA4 KCNN4 MGP LY75 CHIC2 F2R FRAT1 RNASE1 IRS2 TGFB1 DPY19L1
PTPN6 STC1 MT1HL1 S100A13 MAFF NEDD9 CD93 SERPINE1 BATF ADGRG6 MMP1 CEACAM6 ASPM EFEMP1 MAF BASP1 HPRT1 KLHDC2 TGFBI PNRC1 SLC24A3 THBS1 CCN2 MAFB COL5A2
HECA KCNJ2 CTSF ADGRL4 DUSP6 HNMT PRF1 MMD GRN MT1G ZBTB16 SPARC MMP7 DEPP1 CD9 CRYBG1 NASP NFE2L3 ZNF217 MMP9 ATXN1 TLR4 S100A12 TGIF1 LDB2
VWF CTSB SH3BP4 TSC22D2 HMGB3 ERG SYNE2 WDTC1 INHBA F2RL1 MYB CALCOCO1 RRM2 RAB5B ANXA5 CCN1 DPYSL2 VOPP1 FLOT2 MS4A1 PLAT FGF13

Down-regulated or lower (237):
HSPB3, SUCLG1, AK1, PCOLCE2, GGT1, SERTAD2, NVL, HSDL2, GOT1, CDH1, RTCA, DNAJA3, RRBP1, MTCH2, AGT, NARS2, CRABP2, COPS2, SAR1B, DLK1, JMJD6, IFI44, ENOPH1, SLC31A1, MPC1,
MAP1A, NOLC1, LPL, DDIT3, SCG2, VLDLR, DHRS2, CRYAB, SEC63, ODC1, DDIT4, UCHL1, UCHL3, CHAC1, RAB5IF, CCDC59, REEP1, HSD17B12, C3, GPER1, FBXO11, MRPL42, TPD52, STMN2, L1CAM,
PDZK1, U2AF1, CGRRF1, ARMCX3, TTLL7, ATF4, INHBE, DRG1, RRAGD, IFIT1, SLC2A5, MRPL22, GCLM, CYB5A, PTGDS, BAG2, RABGGTB, ACTR6, TSPYL5, KIF1A, SCRG1, NEFM, SLC4A4, LRPPRC, E2F5,
ORC4, EIF5, CHORDC1, MOXD1, PSMA3, GPM6B, FAH, EPCAM, PNO1, SLC12A7, CBS, ARL1, IDH3A, SLC7A5, TPD52L1, SYBU, CHODL, IQCB1, SLC7A11, CEBPG, ENPP4, CA2, DHCR7, GPC1, AZIN1,
HSPA5, AK2, NUCB2, HSPA9, FABP7, FAM162A, PITX1, ABCB6, PRPH, PSAT1, CCDC86, DNAJC7, SNAP25, MSMB, OLFM1, PSPH, ISG15, RET, ASS1, PAK1IP1, KCMF1, HILPDA, NTRK2, DLD, DNAJB9,
PFN2, HMOX1, PTP4A1, MAGEA3, KCNK3, HOXC10, IDH1, MT3, TBCE, XPO4, OSER1, PHGDH, FICD, KCNH2, FOLR1, COLGALT2, PPP1R13B, GATC, ATF3, PIR, P4HA2, GLRX2, FTH1, FAIM2, CD52,
MOCS2, CGA, MATN2, CHCHD3, ZFAND1, ZC3H15, STIP1, AKR1C1, NEBL, ANK2, TRAPPC3, PCDH9, TRIM36, IFRD1, XPOT, FLRT3, EIF2S2, SRPRB, NFATC3, MX1, YME1L1, LTF, PROSER1, AOC1, TIMM17A,
STC2, CALCA, ASNS, NEFH, IGSF1, ESRP1, PDIA6, TFRC, HGD, AKR1C2, SH3BGR, LMO4, PGC, SLC3A2, GAL, HSPA4L, SLC2A1, PRPF4, CALML4, TNNC1, LGALS3BP, ATP5PB, PREPL, CTH, SPINK1,
ACP1, ORC5, HCFC2, GPC3, WWC1, ASCL1, PMAIP1, PSMA1, RPL26L1, ATP5F1C, ITGB1BP1, KAZN, AKR1C3, MKKS, ABITRAM, CLIC5, PTN, SLC2A3, BNIP1, EIF4EBP1, POPDC3, COX7A2L, TMX2, AKR1B10, PTP4A3,
SLPI, ME1, ABCG2, PEG10, PPP1R3C, TMEM38B, LRRN3, SUSD4, CLGN, RBP1, COPS4, TTC39A
